Organism: Homo sapiens
Source: Harmonizome dataset DeepCoverMOA Drug Mechanisms of Action
Set type: drug perturbation
Association: gene-small molecule associations by differential expression of gene following small molecule perturbation
Measurement: protein expression by mass spectrometry

High expression (100):
KSR2, PIP, KLHL23, ABCC9, CAPN6, YBX3, THAP9, CACNB3, LOXL2, TROAP, ZNF771, PTPRB, ANKRD26, EVL, SOX13, PLIN2, C15orf40, ARL4C, IGFN1, MT1X, FAM110A, PLXNB1, ABHD2, ZC3HAV1L, MUC16,
CYP51A1, LMTK2, ZNF200, RAP1B, CYP24A1, VAMP8, FAM171A2, LRRK1, RHOQ, ZC3H6, CLN8, MTRF1L, DYNC2I1, PGPEP1, E2F6, IGFBP2, ENO1, FBXO44, N4BP2L2, MISO1, BMP8A, NOLC1, ABHD5, RAPGEF5, SORT1,
DOLK, FSIP2, ZFP64, ZNF428, DESI2, PNPLA2, TXNDC15, NDFIP2, LMBR1, SLC67A1, ZBED8L, FBXO41, RNF130, STON2, AP5Z1, CCDC138, CDC45, CLIP4, FNIP1, GNB5, NR2F2, RARA, HIF1A, ZNF227, SUPT7L,
LCP1, RPGR, ANKRD2, NEBL, SGMS2, AMACR, ZNF440, WHAMM, BRWD1, RADX, DMD, ITGB1BP1, ZBTB45, DUS4L, RNF7, ZDHHC2, ADIPOR1, MTFR1, SH2B2, RNF111, PITPNM2, POLK, DHRSX, PLEKHJ1, FBRSL1

Low expression (100):
E2F8, EPHA4, CFAP57, ZNF653, OSBPL7, CCDC57, MINDY4, ZHX3, XBP1, TGFB1I1, LRP11, ZFP90, RNF126, MCRIP1, MFSD6, BSDC1, PAH, CHRD, GPATCH3, RCAN1, CEP89, SERINC1, KDM6B, ARSB, TFAP2C,
FAM241B, FKBP2, TRAF6, LMBRD1, MALSU1, SYNE4, IGF1R, TRMT2B, KDELR2, CHCHD2P9, OSMR, ARHGEF35, SPCS1, PABPN1, C9orf72, MGLL, LSM14B, HNRNPA1, F13A1, MAFF, TSKU, TREX1, VAV1, RNF17, LRP6,
GLRX, ABCC10, COA6, CACNA1E, PET100, ROR1, CES2, ANTXR2, SEPTIN5, SH3BP2, MKNK2, SATB1, BLOC1S4, RAB37, BRWD3, CGNL1, HS6ST1, CLN3, KATNIP, POLE4, TNFRSF10B, RBX1, B3GALNT1, HOMEZ, MACC1,
ENTPD2, PSEN2, CCDC150, PROS1, FBXL8, COQ10B, EMC4, ERH, YIF1B, GXYLT1, ZSCAN25, ESAM, FABP6, CHKB, JPT1, HEXIM2, LSR, ARHGAP42, VAPA, RRAGC, ISL2, CD40, FAR2, RUFY3, ABCF1

Set: ZINC2093649
Link: https://pubchem.ncbi.nlm.nih.gov/compound/1750452
